# Chlorambucil-0.6 mg/kg in Corn Oil-Rat-Spleen-3d

Organism: Rattus norvegicus
Source: Enrichr library DrugMatrix
Set type: genes differentially expressed in rat or human cells and tissues after a compound
Resource: https://ntp.niehs.nih.gov/drugmatrix/

Up-regulated or higher (287):
Abhd8, Abtb2, Acta2, Acyp1, Adam10, Adamtsl2, Adgre5, Adora3, Adra2b, Akap4, Alox15, Alpk3, Ampd2, Anapc2, Ap2m1, Apobec1, Arf4, Arhgap45, Arhgef18, Arl5c, Asgr2, Asic3, Asxl1, Atp1a3, B3gnt7,
Baat, Banf1, Blk, Brd2, Bst1, Btf3, Btg2, C9h2orf69, Capn15, Capn9, Cblb, Ccng1, Ccnt2, Cd37, Cd53, Cd74, Cdv3l1, Ceacam9, Chd3, Chd4, Chrna1, Chst10, Cib1, Clic2, Clic5,
Clta, Clu, Cnp, Cotl1, Cox7a2l, Cp, Crmp1, Cyp1a1, Cyp1b1, Cyp2c22, Ddx24, Dennd4b, Dhrs1, Dpf1, Dusp2, Ebf1, Ece1, Eef1b2, Eef2, Eif4a1, Ets1, Ewsr1, Exoc3l4, Faap24, Fbl,
Fcmr, Fermt3, Fmnl1, Folr1, Foxa3, Foxn3, Fth1, Fxyd2, Gatad2b, Gdi2, Ghdc, Glb1, Gldc, Glod5, Glul, Gnb1, Gorasp1, Gpha2, Gpr12, Grik5, Gss, Gsta2, Gzma, Hal, Hfe,
Hipk3, Hmga2, Hnrnpk, Hpn, Hrg, Hrk, Ibsp, Ifngr1, Il16, Il2rb, Inhbe, Inpp5b, Isyna1, Jak3, Jkamp, Jun, Katnbl1, Kcna2, Khk, Kmt2b, Kti12, Lage3, Lck, Leng9, Limd2,
LOC100125365, LOC100910973, LOC120101643, LOC498277, LOC641523, LOC690257, Lrba, Lrg1, Lsm14a, Lsp1, Lyz2, Mag, Map2k1, Map2k5, Map4k3, Marchf9, Mbd3, Mfge8, Mgat1, Mgat3, Mgp, Mmp2, Mrfap1, Mrps5, Mtus1,
Muc17, Mxd4, Myh9, Myo9a, Ncoa3, Ndufb8, Nfkb1, Nlgn2, Nop53, Notch2, Npc2, Nptxr, Npy, Nrbp1, Odc1, Orm1, Oxa1l, P2rx2, Pabir1, Pcmtd2, Pcsk7, Pecr, Per1, Pik3cd, Pip5k1c,
Pkd2, Pklr, Pkn1, Plcg2, Pld2, Pnpla2, Polr2i, Popdc2, Ppm1f, Ppp3r1, Ppp4r3a, Prelid1, Prex1, Prg2, Prpf38b, Prph, Prpsap2, Psme2, Ptcd3, Ptp4a3, Ptpn18, Ptpn6, Ptpn7, Ptprc, Pts,
Puf60, Rab4b, Rai14, Rasa3, Rassf5, Rbbp7, Rbm39, Rere, Rhoc, Rilpl2, Rnaset2, Rpl10, Rpl12, Rpl29, Rpl32, Rpl39, Rpl6, Rps11, Rps15, Rps20, Rps3a, Rps5, Rps6, Rps7-ps20, Rpsa,
Rrp7a, RT1-DMb, S100b, Sars1, Scn4a, Septin4, Septin5, Septin9, Serpina3m, Serpini2, Sert1, Setd1a, Sh2b1, Sh2b2, Shmt2, Slc4a1, Slc6a18, Slc7a12, Slk, Slpi, Smad5, Snn, Snw1, Snx5, Spon2,
Src, Srrm2, Srsf11, Sstr2, Stk10, Stk38, Stx1b, Suox, Sypl1, Tacr1, Tagln, Tcf7, Tln1, Tln2, Tnf, Tnfsf12, Tns1, Tp53, Tpm4, Tpsb2, Trim28, Trim5, Trnt1, Tsc22d1, Tsc22d3,
Txnip, Usp2, Vamp4, Vcam1, Vipr1, Vps51, Wbp1l, Wdr83os, Zfp219, Zfp36l1, Zfp36l2, Zranb3

Down-regulated or lower (313):
Acaa2, Acd, Actl6a, Adra1b, Aif1, Akr1b1, Alad, Alas2, Anapc5, Ankmy2, Ankrd13c, Anp32e, Anxa1, Ap1s2, Apeh, Arl2bp, Atp1b1, Atp5mc2, Atp5mc3, Atp5pb, Atp5po, Atp6ap2, Babam2, Bcas2, Bcl2l13,
Bloc1s2, Bnip3l, Bpgm, Bri3, C18h18orf32, C1qa, C1qb, C1qbp, C1qc, C2, Ca2, Calm2, Calm3, Ccl5, Ccl6, Ccna2, Cd36, Cd48, Cd63, Cdc42, Cdc50a, Cdca8, Cdk1, Cdkn2c, Cdr2,
Cept1, Ciapin1, Cisd1, Ckap5, Clns1a, Cmpk2, Cnot8, Cnot9, Cnppd1, Comt, Cops9, Coq3, Coro1b, Cpeb4, Cstb, Ctbp1, Ctla2a, Ctss, Cxcl12, Cycs, Dapk1, Dctpp1, Dek, Dhrs11, Dlgap5,
Dnajc24, Dnajc9, Dusp7, Dut, Dynll1, Eef1e1, Eif2b4, Eif2s2, Eif2s3, Eln, Emb, Emc10, Exosc4, Fads1, Fam98a, Farsb, Fbxo7, Fcf1, Fcgr1a, Fcgr3a, Fcgrt, Fcna, Fech, Fem1b, Flna,
Fn3k, Gars1, Gata1, Gclm, Ggh, Gins1, Gpsm3, Gstp1, Gstt3, Gtpbp2, Hacd2, Haus4, Hbs1l, Hck, Hmbs, Hmgb2, Hmox1, Hnrnpm, Hprt1, Hspa8, Hspe1, Idh3g, Immt, Incenp, Irf7,
Isca1, Itm2c, Itpa, Kansl1l, Kansl2, Kat2b, Kel, Kgd4, Kifc1, Pnp, Kmt5a, Kmt5c, Larp7, Lcp1, Ldha, Ldhal1, Lgals3bp, Lig1, LOC100912041, LOC366772, Ltap1, Ly86, Lypla2, Maf, Mcm4,
Mdh2, Micos10, Minpp1, Mki67, Mkrn1, Mmp14, Mpst, Mrpl17, Mrpl53, Mrps25, Mrps7, Mrto4, Ms4a7, Mtarc2, Nap1l4, Ndel1, Ndufa5, Ndufb11, Ndufs7, Nedd8, Cbfb, Nipsnap3a, Npm1, Nsmaf, Nsmce1,
Nudt21, Nup35, Nup93, Nxt1, Oas1k, Ostf1, Pacc1, Parp2, Pcna, Pcolce, Pdcd6ip, Pfdn1, Pfdn5, Pgam1, Pgap6, Phb2, Pilrb2l2, Plac8, Plrg1, Pnrc1, Pnrc2, Pole4, Polr1h, Polr2g, Pop7,
Ppa1, Prc1, Prdx1, Prdx2, Prdx4, Prkag1, Prps1, Psma2, Psma6, Psmb10, Psmb7, Psmb9, Psmc2, Psmc5, Psmd5, Psmd6, Psme1, Psmg1, Ptpro, Pttg1ip, Rab29, Rab2b, Rack1, Rad23b, Rbm17,
Rfc3, RGD1561181, RGD1564906, Rheb, Rhog, Rnf19a, Rnh1, Rpl23, Rps10, Rps19, Rps6kb1, Rps8, Rraga, Rrm1, RT1-Da, S100a4, S100a9, Samd9, Sdcbp, Sec11a, Selenof, Selenop, Serp1, Sf3b2, Skap2,
Slc16a1, Slc3a2, Slc48a1, Smox, Smpd1, Snrnp27, Snrnp40, Snx3, Sod1, Spcs3, Spic, Srd5a3, Ssr2, Stradb, Stt3b, Sub1, Swi5, Tagln2, Tcp1, Tfrc, Tgfbr1, Timm23, Tmcc2, Tmed10, Tmed7,
Tmed9, Tmem14c, Tmem256, Tmem50a, Tmem97, Top1, Tpd52l2, Trir, Tspan12, Tspan3, Ttyh3, Tuba1b, Tubb4b, Tubb5, Txn1, Tyms, Tyrobp, Uba2, Ube2b, Ube2l6, Ucp2, Unc50, Uqcrc2, Urah, Urod,
Usp1, Usp14, Usp18, Vdac2, Vps29, Wbp2, Xpo7, Ybx3, Yipf5, Ypel3, Ypel4, Zfand6, Zmat2
